Organism: Homo sapiens
Source: Harmonizome dataset Tahoe Therapeutics Tahoe 100M Perturbation Atlas
Set type: drug perturbation
Association: gene-drug perturbation associations by differential expression of gene following drug perturbation
Measurement: gene expression by RNA-seq

Increased expression (100):
- CDH11 (cadherin 11)
- EFNA5 (ephrin A5)
- ASPH (aspartate beta-hydroxylase)
- GDA (guanine deaminase)
- TRIO (trio Rho guanine nucleotide exchange factor)
- NAMPT (nicotinamide phosphoribosyltransferase)
- GRAMD1B (GRAM domain containing 1B)
- TXNRD1 (thioredoxin reductase 1)
- NEK7 (NIMA related kinase 7)
- DST (dystonin)
- KYNU (kynureninase)
- EPB41L3 (erythrocyte membrane protein band 4.1 like 3)
- NPM1 (nucleophosmin 1)
- CRIM1 (cysteine rich transmembrane BMP regulator 1)
- MYOF (myoferlin)
- LIMCH1 (LIM and calponin homology domains 1)
- COL8A1 (collagen type VIII alpha 1 chain)
- HNRNPA2B1 (heterogeneous nuclear ribonucleoprotein A2/B1)
- SPTBN1 (spectrin beta, non-erythrocytic 1)
- SAMD4A (sterile alpha motif domain containing 4A)
- PSD3 (pleckstrin and Sec7 domain containing 3)
- CXCL8 (C-X-C motif chemokine ligand 8)
- DYNC1H1 (dynein cytoplasmic 1 heavy chain 1)
- FNDC3B (fibronectin type III domain containing 3B)
- GPRC5A (G protein-coupled receptor class C group 5 member A)
- TFPI2 (tissue factor pathway inhibitor 2)
- ELL2 (elongation factor for RNA polymerase II 2)
- MFF (mitochondrial fission factor)
- TGFBR1 (transforming growth factor beta receptor 1)
- SRGAP1 (SLIT-ROBO Rho GTPase activating protein 1)
- HSP90AB1 (heat shock protein 90 alpha family class B member 1)
- PDE10A (phosphodiesterase 10A)
- RTN4 (reticulon 4)
- AHNAK (AHNAK nucleoprotein)
- PCBP2 (poly(rC) binding protein 2)
- TM4SF1 (transmembrane 4 L six family member 1)
- LDHA (lactate dehydrogenase A)
- DOCK4 (dedicator of cytokinesis 4)
- PABPC1 (poly(A) binding protein cytoplasmic 1)
- PDLIM5 (PDZ and LIM domain 5)
- FLNB (filamin B)
- NRCAM (neuronal cell adhesion molecule)
- DCBLD2 (discoidin, CUB and LCCL domain containing 2)
- ADAMTS6 (ADAM metallopeptidase with thrombospondin type 1 motif 6)
- LAMC1 (laminin subunit gamma 1)
- OGA (O-GlcNAcase)
- CTSC (cathepsin C)
- PGK1 (phosphoglycerate kinase 1)
- BCAR3 (BCAR3 adaptor protein, NSP family member)
- BZW1 (basic leucine zipper and W2 domains 1)
- PM20D1 (peptidase M20 domain containing 1)
- ITPRID2 (ITPR interacting domain containing 2)
- COL4A5 (collagen type IV alpha 5 chain)
- TNPO1 (transportin 1)
- ENAH (ENAH actin regulator)
- CANX (calnexin)
- NPAS2 (neuronal PAS domain protein 2)
- CD109 (CD109 molecule)
- SFPQ (splicing factor proline and glutamine rich)
- PCBP3 (poly(rC) binding protein 3)
- RAB3B (RAB3B, member RAS oncogene family)
- ARHGAP29 (Rho GTPase activating protein 29)
- CSGALNACT1 (chondroitin sulfate N-acetylgalactosaminyltransferase 1)
- CARD16 (caspase recruitment domain family member 16)
- SPOCK1 (SPARC (osteonectin), cwcv and kazal like domains proteoglycan 1)
- PRRC2C (proline rich coiled-coil 2C)
- RASSF8 (Ras association domain family member 8)
- TBC1D8 (TBC1 domain family member 8)
- RPL4 (ribosomal protein L4)
- EIF4A1 (eukaryotic translation initiation factor 4A1)
- USP9X (ubiquitin specific peptidase 9 X-linked)
- RBM39 (RNA binding motif protein 39)
- CENPF (centromere protein F)
- EIF3A (eukaryotic translation initiation factor 3 subunit A)
- TOP2A (DNA topoisomerase II alpha)
- TBXT (T-box transcription factor T)
- APP (amyloid beta precursor protein)
- ITGB1 (integrin subunit beta 1)
- MAML3 (mastermind like transcriptional coactivator 3)
- ANKRD28 (ankyrin repeat domain 28)
- PTEN (phosphatase and tensin homolog)
- ERRFI1 (ERBB receptor feedback inhibitor 1)
- COL4A6 (collagen type IV alpha 6 chain)
- PHF20 (PHD finger protein 20)
- MCL1 (MCL1 apoptosis regulator, BCL2 family member)
- TRIP12 (thyroid hormone receptor interactor 12)
- MDM2 (MDM2 proto-oncogene)
- IGF2BP3 (insulin like growth factor 2 mRNA binding protein 3)
- AGFG1 (ArfGAP with FG repeats 1)
- CTNNA1 (catenin alpha 1)
- ATP13A3 (ATPase 13A3)
- PITPNC1 (phosphatidylinositol transfer protein cytoplasmic 1)
- BIRC6 (baculoviral IAP repeat containing 6)
- PJA2 (praja ring finger ubiquitin ligase 2)
- PPFIBP1 (PPFIB scaffold protein 1)
- SLF1 (SMC5/6 complex localization factor 1)
- JMJD1C (jumonji domain containing 1C)
- APLP2 (amyloid beta precursor like protein 2)
- MAN2A1 (mannosidase alpha class 2A member 1)
- PUM2 (pumilio RNA binding family member 2)

Decreased expression (100):
- CD55 (CD55 molecule (Cromer blood group))
- PDE3A (phosphodiesterase 3A)
- TMSB10 (thymosin beta 10)
- DPP10 (dipeptidyl peptidase like 10)
- RPLP1 (ribosomal protein lateral stalk subunit P1)
- HSP90B1 (heat shock protein 90 beta family member 1)
- RPS6 (ribosomal protein S6)
- TPT1 (tumor protein, translationally-controlled 1)
- RPL35A (ribosomal protein L35a)
- WARS1 (tryptophanyl-tRNA synthetase 1)
- P4HB (prolyl 4-hydroxylase subunit beta)
- CDH13 (cadherin 13)
- FTL (ferritin light chain)
- VIM (vimentin)
- RPS19 (ribosomal protein S19)
- LSAMP (limbic system associated membrane protein)
- NR4A2 (nuclear receptor subfamily 4 group A member 2)
- RPL37A (ribosomal protein L37a)
- FTH1 (ferritin heavy chain 1)
- EGR1 (early growth response 1)
- IGFBP3 (insulin like growth factor binding protein 3)
- CAMTA1 (calmodulin binding transcription activator 1)
- HSP90AA1 (heat shock protein 90 alpha family class A member 1)
- RPS23 (ribosomal protein S23)
- PDIA3 (protein disulfide isomerase family A member 3)
- IFIH1 (interferon induced with helicase C domain 1)
- RPL31 (ribosomal protein L31)
- RPL34 (ribosomal protein L34)
- RPS27 (ribosomal protein S27)
- OASL (2'-5'-oligoadenylate synthetase like)
- RPS29 (ribosomal protein S29)
- MAP7 (microtubule associated protein 7)
- AUTS2 (activator of transcription and developmental regulator AUTS2)
- LAMA5 (laminin subunit alpha 5)
- SQSTM1 (sequestosome 1)
- RPS8 (ribosomal protein S8)
- TTC28 (tetratricopeptide repeat domain 28)
- HLA-A (major histocompatibility complex, class I, A)
- RPS14 (ribosomal protein S14)
- IL6 (interleukin 6)
- HILPDA (hypoxia inducible lipid droplet associated)
- HLA-B (major histocompatibility complex, class I, B)
- LOC102724023 (glutamine amidotransferase class 1 domain containing 3B)
- RPS25 (ribosomal protein S25)
- NALF1 (NALCN channel auxiliary factor 1)
- PTMA (prothymosin alpha)
- RPL36A (ribosomal protein L36a)
- NCKAP5 (NCK associated protein 5)
- RPL36 (ribosomal protein L36)
- NBEAL1 (neurobeachin like 1)
- TENM2 (teneurin transmembrane protein 2)
- RABGEF1 (RAB guanine nucleotide exchange factor 1)
- DHRSX (dehydrogenase/reductase X-linked)
- RPL9 (ribosomal protein L9)
- CITED2 (Cbp/p300 interacting transactivator with ED-rich tail 2)
- TNFAIP3 (TNF alpha induced protein 3)
- SOX6 (SRY-box transcription factor 6)
- RPL37 (ribosomal protein L37)
- CTSL (cathepsin L)
- NDRG1 (N-myc downstream regulated 1)
- GRB10 (growth factor receptor bound protein 10)
- CTNND2 (catenin delta 2)
- RPS13 (ribosomal protein S13)
- IER3 (immediate early response 3)
- AGR2 (anterior gradient 2, protein disulphide isomerase family member)
- RPL38 (ribosomal protein L38)
- XYLT1 (xylosyltransferase 1)
- ENO2 (enolase 2)
- IFIT3 (interferon induced protein with tetratricopeptide repeats 3)
- RPLP2 (ribosomal protein lateral stalk subunit P2)
- SEMA3D (semaphorin 3D)
- PRKN (parkin RBR E3 ubiquitin protein ligase)
- PKM (pyruvate kinase M1/2)
- NR4A3 (nuclear receptor subfamily 4 group A member 3)
- NCOR2 (nuclear receptor corepressor 2)
- CTBP2 (C-terminal binding protein 2)
- RPS10 (ribosomal protein S10)
- RPS17 (ribosomal protein S17)
- ESM1 (endothelial cell specific molecule 1)
- ISG15 (ISG15 ubiquitin like modifier)
- LMNA (lamin A/C)
- RPL28 (ribosomal protein L28)
- RPS16 (ribosomal protein S16)
- NFKBIA (NFKB inhibitor alpha)
- RSAD2 (radical S-adenosyl methionine domain containing 2)
- GNAS (GNAS complex locus)
- CA12 (carbonic anhydrase 12)
- RPS3 (ribosomal protein S3)
- BTG1 (BTG anti-proliferation factor 1)
- RPS24 (ribosomal protein S24)
- RPS21 (ribosomal protein S21)
- SOX4 (SRY-box transcription factor 4)
- TENM3 (teneurin transmembrane protein 3)
- PFKFB4 (6-phosphofructo-2-kinase/fructose-2,6-biphosphatase 4)
- RAD51B (RAD51 paralog B)
- ERO1A (endoplasmic reticulum oxidoreductase 1 alpha)
- C9orf153 (chromosome 9 open reading frame 153)
- MTHFD1L (methylenetetrahydrofolate dehydrogenase (NADP+ dependent) 1 like)
- BASP1 (brain abundant membrane attached signal protein 1)
- NEDD4L (NEDD4 like E3 ubiquitin protein ligase)

Set: Idoxuridine_NCI-H460
Idoxuridine perturbation in NCI-H460 cell line (Tahoe Therapeutics)
